ADGRE5
Homo sapiens, Harmonizome dataset LINCS L1000 CMAP CRISPR Knockout Consensus Signatures

adhesion G protein-coupled receptor E5. This gene encodes a member of the EGF-TM7 subfamily of adhesion G protein-coupled receptors, which mediate cell-cell interactions. These proteins are cleaved by self-catalytic proteolysis into a large extracellular subunit and seven-span transmembrane subunit, which associate at the cell surface as a receptor complex. The encoded protein may play a role in cell adhesion as well as leukocyte recruitment, activation and migration, and contains multiple extracellular EGF-like repeats which mediate binding to chondroitin sulfate and the cell surface complement regulatory protein CD55. Expression of this gene may play a role in the progression of several types of cancer. Alternatively spliced transcript variants encoding multiple isoforms with 3 to 5 EGF-like repeats have been observed for this gene. This gene is found in a cluster with other EGF-TM7 genes on the short arm of chromosome 19. [provided by RefSeq, Jun 2011] (NCBI Entrez Gene Database, 976)

Link: https://ncbi.nlm.nih.gov/gene/976
Set type: gene perturbation
Association: gene-gene associations by differential expression of gene A following perturbation of gene B
Measurement: gene expression by L1000 assay

Increased expression (250):
TMT1A, FGFR3, RPS4Y1, OLFM1, FASN, FCGBP, SPARC, CXCL14, SCD, SLC22A4, RAD23B, NUCKS1, LMNB1, SFRP1, GGH, DCXR, KIF20A, RBBP4, POLE2, PDE4B, RCN2, ADD3, DDR2, TFDP1, LIG1,
TMEM47, PIR, PLAT, SERPINF1, ANPEP, SELENOP, PLK1, MAP2K6, HADHA, CCNA2, ITM2A, STOM, AQP3, MSX1, TNC, HAT1, CLCA1, B3GNT1, DAXX, PTCH1, ARL3, TDP1, CETN2, NTRK2, NIPSNAP2,
IGFBP2, PRKAR2B, SPON1, MRTFB, CDC42, PITPNC1, CCNG1, ANP32E, ARID4A, EPHB2, CCP110, FKBP5, PRKCB, SALL2, CCNF, ERLIN2, ST6GAL1, RNF167, SLC2A4RG, NHERF1, HOXA5, LTA4H, CA2, GLUL, TCFL5,
TBL1XR1, SLC37A4, SERPINA6, MELK, IDH2, AKAP7, FADS1, CHN2, CTR9, FTO, CBX5, SIRT3, CDH1, FCGRT, LRIG1, DNMT3B, PCK1, PDIA3, HELLS, ZNF204P, ACAT2, GRB7, GATM, TAL1, S100A7,
COL9A3, NTS, RARRES1, MYH10, DDHD2, NUDT21, VRK1, LTBP1, NUP85, GPM6A, ZG16, HNRNPA2B1, PLSCR4, TUBB2A, SKP2, PBX1, ANXA6, CDH2, SRC, NES, CSPG5, CNTN1, DPY19L4, FANCI, TRIP13,
AGPAT5, ELOVL6, DLGAP5, KDM5D, H1-10, TFPI, CRELD2, PADI2, PGM1, ADCY3, SLC26A2, NRGN, PTPRZ1, CBR3, IRX5, DCPH1, THYN1, ALPL, ADH1C, FRZB, WNT5A, ECI2, UBR7, WFDC2, CES1,
DHRS11, BIRC5, CELSR2, NDN, BMP6, TAF9B, FANCG, CDC42EP4, CHN1, SYBU, OIP5, ALDOC, UNC13B, B3GALNT1, EIF4B, MUC2, DLAT, ASPM, SMC2, SPA17, EIF1AY, KRT5, MMP10, OLFM4, EMP2,
PTPRN2, METTL9, NEMP1, SCGB1A1, DHRS3, PTGES3, LTBP2, KIT, PRMT2, EFCAB11, TOP2A, SERPINI1, CCKBR, KRT13, IMPA2, BCL11A, PRDX2, SET, GPM6B, ASH2L, ACYP1, TMX1, MAT2B, RBMX, KIF14,
COL21A1, ADGRA3, TOMM20, LBR, CDH3, CAND1, SUB1, PRR15L, MSH2, RMI1, CETN3, PLGRKT, TPBG, RAB4A, SUCLG2, GPD1L, C1QBP, RNASE1, NEK4, SI, PTPRD, ACE2, RAPGEF5, DIRAS3, KIFC1,
HDHD5, LAPTM5, ZW10, ITM2C, DUT, LMO2, HMGB3, NCAPD3, TUBA1A, ARL6IP1, AK4, NUP37, KIF11, CAMLG, COL1A2, WASF1, CNR1, PRDX3, C1orf115, SPC25, SLC27A3, REG3A, ITGB3BP, TMEM231, SPRR3

Decreased expression (248):
HSPA1A, NFATC3, ADGRE5, DYNLL1, CD55, ATF3, XIC, CYP1B1, CHAC1, TUFT1, ADO, DSP, CDKN1A, CCL20, AMIGO2, CXCL2, ASNS, SULT1C2, CMAHP, EGR2, RELB, TIPARP, PEG10, GADD45A, H2BC12,
H2BC5, DKK1, ECM1, HOPX, RFTN1, GATA6, ASS1, INHBA, INPP4B, HMOX1, HSPA6, FGG, EGR1, KYNU, PERP, CEMIP, CEACAM6, AGR2, TPSAB1, IL32, S100P, TESC, CXCL5, GLS, GCNT3,
GPRC5A, LBH, CRYAB, TENT5A, ACSL1, CCN3, MUC5B, DNAJB1, PHLDA1, H2AC6, DNAJB2, CRISP3, ZMAT3, PHLDA2, EPHA2, MFAP5, IFI27, CTSE, SLC38A1, SQSTM1, LIF, KLK11, CCN2, TM4SF1, AOPEP,
TIMM9, ODC1, RHOF, TFF2, CTSD, AZGP1, SCEL, SLC18A1, NPC1, COCH, PLK2, NRBF2, UPP1, DCN, RRAGD, FOSL1, IFRD1, ELF4, CHI3L1, CTSA, PLEKHM1, ALOX5AP, SLC2A1, DDIT3, TNFSF9,
YTHDF1, SFRP4, TSPAN8, LCK, CDA, FHL2, S100A11, ZNF430, KCTD5, GADD45B, CHIC2, MICAL2, HTR2B, QPCT, PDLIM5, AMOTL2, VGLL4, LAT2, STK26, TCIM, MLPH, AKR1B1, TIMP1, POLDIP2, RNF128,
SLPI, IFIT3, TM4SF4, PDGFC, TNFRSF10B, ABCC3, SPINK1, IL18, ARL14, MAP1LC3B, PRSS3, AMH, FGFR1, MMP7, NCF2, DDAH1, NR4A2, IRS1, FGB, BIK, TNNC1, INPP1, DUSP5, JUNB, FOXO1,
TARP, PLAAT3, ZBED2, NRCAM, SCGB1D2, PLXND1, ANXA4, ARHGEF18, IER5, RPS27L, CKM, BIRC3, IL1RN, CXCL3, MYO6, GULP1, SMPDL3A, LGALS8, GUSBP3, FOLR1, CXCL8, GLRX, ITGAM, DHRS2, CTH,
NPIPB3, VEGFC, CDC42EP3, CDC34, NKG7, ZNHIT1, CD1E, NAGK, RBPJ, LTF, RND3, ISG15, NDRG1, DGKD, CNPY3, LRRC15, IPO13, CST1, MARCO, DUSP14, POLR2J, SERTAD2, BCL2L1, HDAC9, SUPV3L1,
ZKSCAN1, INHBB, COMP, ITGA3, GPX3, SLC12A8, RIOK3, ETFB, LMNA, CD1B, PON3, UBR4, KRT7, CLGN, NUAK1, SLC6A14, KEAP1, CALML5, ABHD4, DRAP1, CYP24A1, PAWR, TNFRSF12A, STC2, THBS2,
TUBB2B, MITF, SAMD9, PSEN1, MMP1, MOSPD1, BCL3, TPD52L1, SULF1, ZNHIT6, CHRNA3, LRP4, RGS16, FCGR2B, GPX2, AFTPH, IRAG2, VAMP8, KCNK1, ZNF91, CLIP2, MMP2, HOXB6
